CDC7 knockdown 96h HEPG2
Homo sapiens, Enrichr library L1000 Kinase and GPCR Perturbations

Set type: genes differentially expressed after knockdown, knockout, mutation or overexpression of the named gene
Resource: https://clue.io/

Up-regulated or higher (300):
ACHE, ACKR5, ADAM22, ADAMTS13, ADCY10, ANKS1B, APBA1, ART1, ASCL3, ATF7, ATXN3, AVPR1B, BACE2, BMPR2, BTN2A3P, C1QL1, CACNA1G, CACNA2D1, CALD1, CBX8, CCAR2, CCNP, CCT8L2, CD22, CD5,
CD6, CDC42EP2, CDC5L, CDH20, CDH9, CDK3, CDX1, CEACAM4, CENPQ, CEP290, CHRNA4, CHRNB4, CLEC1A, CNGB1, CNOT2, CNTN5, COL19A1, COL4A1, COL4A3, COX10, CREM, CRYBA1, CYSLTR1, DCHS2, DDR1-DT,
DLGAP1, DLGAP2, DMWD, DNAH3, DNMT3A, DOCK5, DRD2, DRD3, DRICH1, E2F4, EDA, EFNA2, ELK4, ELP6, EPHA5, ESS2, F2RL3, FAM135A, FAM204A, FAM224A, FBXL18, FBXO38, FGF23, FLJ13224, FOXD3,
FOXN2, FZR1, GABRA3, GDNF, GLP1R, GLRA1, GLRA3, GMEB2, GNL3LP1, GOLGA6A, GPATCH2L, GPR137, GPR20, GPR27, GPR4, GPR50, GRIN2D, GSTT4, GTF2A1, GTPBP1, H2AC15, H2AC16, H2BC15, H2BC3, HAPLN2,
HCFC1, HCRT, HES2, HIC1, HIF3A, HOXA10, HOXA2, HOXB8, HOXD9, HPS1, HPS6, HYDIN, IFNA6, IGLV6-57, IHH, IKBKG, IKZF5, IL12RB1, IL17A, IMPG1, INO80D, INPP5E, IST1, ITGB1, JAK3,
KCNA1, KCNA2, KCNC3, KCNH1, KIR2DL1, KIR2DL2, KIR2DL4, KIR2DS1, KIR2DS2, KIR2DS4, KIR3DL1, KIR3DS1, KIR3DX1, KPNA5, KRT75, KRT84, LBX1, LINC03124, LOC100131298, LOC100507164, LOC145678, LOXL3, LPAL2, MAGIX, MAP7D3,
MAST2, MAU2, MC3R, MCF2L2, MECP2, MED14, MIER2, MTF1, MTNR1B, MTRF1L, MUC3A, MUSK, MYCNOS, N4BP1, NDOR1, NDUFAF5, NECTIN1, NEU3, NEUROD4, NEUROG3, NF1, NHERF4, NIPBL, NKRF, NKX2-5,
NOS1, NOX3, NPAT, NPHP1, NPR2, NR4A1, NUP88, OR7E24, P2RX2, P2RX6, PAX1, PAX3, PCDH11X, PCDHA2, PCDHGA11, PCDHGB6, PDX1, PHLDB1, PIK3C3, PIK3R4, PKDREJ, PLEKHH3, PPEF2, PPP1R3A, PPP4R4,
PRDM10, PRDM13, PRDM16, PRKAR1B, PRKCQ, PRKN, PRO2964, PSG1, PSG3, PTPN21, PURG, QPCTL, R3HCC1L, RAD51B, RARS2, RBBP9, RBM34, RBM39, RBMY2FP, REEP2, RFX3, RHO, RIC3, RIF1, RNMT,
RORB, RPL10, RPL18, RPL3L, RPS6KA6, RRN3P1, S1PR5, SCN10A, SCN7A, SF3B1, SGCD, SLC18A3, SLC25A42, SLC7A4, SMNDC1, SNAP25, SNAPC4, SNRPA1, SOCS1, SPICE1, SRF, STRN4, SYDE1, TAF1C, TAF4B,
TAS2R7, TBC1D2B, TBX5, TCF25, TEX28, TFDP3, THAP3, TIAL1, TNFAIP1, TNR, TNXB, TP73, TRAF6, TRIM48, TRMT44, TRMT9B, TRPC3, TRPC6, TRPV5, TSPY1, TTTY2, TUB, TULP1, ULBP1, URB1,
URGCP, USP10, USP53, VENTXP1, VN1R1, WARS2, WNT2B, WNT8B, XCR1, ZKSCAN8, ZMYM5, ZNF132, ZNF142, ZNF222, ZNF235, ZNF343, ZNF362, ZNF460, ZNF471, ZNF473, ZNF480, ZNF614, ZNF695, ZPR1P1, ZSCAN12

Down-regulated or lower (300):
AAAS, ABCC8, ABHD8, ACBD4, ACTG1, ADGRB1, AGO1, AKAP10, AP3S1, ARFGAP2, ARFRP1, ARL4D, ARNT, ARSA, ASMTL-AS1, ATG13, B9D1, BID, BLOC1S1, BRD7P3, BRD8, C2CD2L, CACNA1I, CANX, CAPN7,
CCDC134, CCN2, CDC23, CDKN2A-AS1, CDKN2D, CHMP4A, CHRD, CIZ1, CLDN9, CLEC16A, COLQ, COPE, COPS6, CSTF1, CTNNA1, CYTH4, DCAF11, DCAF17, DENND6B, DHPS, DHRS12, DNAH2, DNAJA3, DNAJC11, DNAJC16,
DNAL4, DPY19L1P1, DRD4, DTNB, DUS4L, EBNA1BP2, EDN2, EEF1A1, EEF1AKMT2, EIF2B4, EIF4ENIF1, EMC1, EPB41L4A, ERCC8, ETV2, EXOC6B, FAABTP, FBXO41, FGF18, FGF22, FGF4, FRS3, GCC1, GDF15, GFER,
GIPR, GMPPA, GOSR2, GPR132, GPS1, GRM6, GRTP1, GSTK1, GTF3C2, H2AC11, HABP4, HADHA, HDAC3, HEMK1, HIRIP3, HLCS, HOXC13, HUWE1, ICMT, INE1, INSRR, KANK1, KCNJ6, KCNK13, KCNQ2,
KEAP1, KHK, KIF24, KLHL12, KPLCE, KRT12, KSR1, LILRB1, LILRB3, LILRB4, LIMD1, LINC01963, LMAN2, LOC729164, LTB4R, MAP2K2, MAPK8, MED8, MEPE, METTL2B, MKS1, MOSPD3, MRFAP1L1, MRM2, MRPS14,
MSH3, MTMR3, MTOR, MTSS2, MUL1, MYO1F, N4BP2L1, NADK, NAGLU, NBR2, NDST1, NFX1, NFYC, NIPSNAP1, NMT1, NOL12, NOP14-AS1, NPAP1, NRF1, NRL, NSD3, NUP210, OAZ3, OBP2A, OPRL1,
OR1F1, OR7A17, OXCT2, PADI4, PAK2, PATJ, PATZ1, PAX8, PCCA, PCYT1A, PCYT1B, PDC, PDSS2, PDXK, PES1, PIN4, PIP4K2B, PISD, PIWIL2, PKLR, PLPBP, POLR2J4, PPCS, PPIA, PPIE,
PPM1G, PREB, PREPL, PRKCSH, PRODH2, PRR14L, PRUNE1, PSMB5, PSMD4, PSME1, PSMG1, PTPRJ, RAB1A, RAB26, RAB7A, RAD52, RASA3, RBP3, RECQL5, RGS11, RGS12, RHEB, RMND5B, RNASEH1, RNF170,
RNF41, RPL10A, RPL21, RPL23A, RPL24, RPL30, RPL32, RPL41, RPLP0, RPLP1, RPS10, RPS12, RPS18, RPS19, RPS20, RPS27, RPS27A, RPS4X, RPSA, RUSF1, S100A5, SEC23IP, SETD4, SETDB1, SGF29,
SHMT1, SHMT2, SHPK, SLC25A22, SLC2A11, SLC33A1, SLC35F6, SLC49A3, SLC50A1, SMARCA2, SMPD1, SMPD2, SNTG2, SNX27, SP1, SPG21, SPIDR, SSR1, SSTR1, ST7L, STEEP1, STK16, SUPT20H, SUPT7L, SURF1,
SYNRG, SZT2, TACO1, TADA3, TAP2, TDRD1, TEX261, THOC5, THRB, THTPA, TIMELESS, TJP3, TK2, TLE6, TM2D1, TMEM11, TMEM177, TMEM80, TNK1, TPT1, TRIM10, TRIM66, TRPM3, TRPV1, TSC2,
TSPAN9, TTC19, TUBGCP3, TXNRD2, UBE2D2, UBXN2B, UCN, UQCRB, USP22, USP29, VAC14, VPS28, VPS45, VWA7, XYLB, ZBTB14, ZBTB48, ZBTB7C, ZCCHC4, ZFR2, ZNF208, ZNF41, ZNF639, ZNF688, ZNF821
